# Genes Changed In Vehicle Treated Vs Untreated Friedreich Ataxia Carrier Blood Cells GSE30933

Organism: Mus musculus
Source: Enrichr library HDSigDB Mouse 2021
Set type: gene signatures collected for Huntington's disease research
Resource: https://www.hdinhd.org/

Genes (28):
- Adnp (activity-dependent neuroprotective protein)
- Rapgef1 (Rap guanine nucleotide exchange factor (GEF) 1)
- Itpr1 (inositol 1,4,5-trisphosphate receptor 1)
- Lztr1 (leucine-zipper-like transcriptional regulator, 1)
- Mapk1 (mitogen-activated protein kinase 1)
- Slc25a40 (solute carrier family 25, member 40)
- Rab24 (RAB24, member RAS oncogene family)
- Saxo5 (stabilizer of axonemal microtubules 5)
- Spin1 (spindlin 1)
- Lypla1 (lysophospholipase 1)
- Tpte (transmembrane phosphatase with tensin homology)
- Dnajb2 (DnaJ heat shock protein family (Hsp40) member B2)
- Kmt5c (lysine methyltransferase 5C)
- Tmem175 (transmembrane protein 175)
- Ascl4 (achaete-scute family bHLH transcription factor 4)
- Pcgf6 (polycomb group ring finger 6)
- Map4 (microtubule-associated protein 4)
- Bpnt1 (3'(2'), 5'-bisphosphate nucleotidase 1)
- Rnf123 (ring finger protein 123)
- Rprml (reprimo-like)
- Ino80d (INO80 complex subunit D)
- Cplx3 (complexin 3)
- Ppdpf (pancreatic progenitor cell differentiation and proliferation factor)
- Wdfy3 (WD repeat and FYVE domain containing 3)
- Dcun1d1 (defective in cullin neddylation 1 domain containing 1)
- Rps6ka3 (ribosomal protein S6 kinase A3)
- Il36rn (interleukin 36 receptor antagonist)
- Nadsyn1 (NAD synthetase 1)

Study: GSE30933
